# BE-47-IP08_0.01uM

Organism: Homo sapiens
Source: Harmonizome dataset NIBR DRUG-seq U2OS MoA Box Gene Expression Profiles
Set type: drug perturbation
Association: gene-drug perturbation associations by differential expression of gene following drug perturbation
Measurement: gene expression by RNA-seq

Dose=0.01uM, Acifran, GPR109A agonist targeting HCAR2 (Novartis, 51576)

Increased expression (1):
ELOB

Decreased expression (1):
DCPS

Link: https://pubchem.ncbi.nlm.nih.gov/compound/51576
